Set: A-CA-04-2009(H1N1)_48Hour_23935999_GSE47960
Species: Homo sapiens
Database: Harmonizome dataset GEO Signatures of Differentially Expressed Genes for Viral Infections
Study: GSE47960
Link: http://www.ncbi.nlm.nih.gov/geo/query/acc.cgi?acc=GSE47960
Set type: virus perturbation
Association: gene-virus associations by differential expression of gene following viral infection
Measurement: gene expression by microarray

Increased expression (300):
NFKBIA, RFK, IFITM4P, IFITM2, IFIT5, MIS12, DTX3L, TMEM106A, LOC389906, UBQLN1, PSME2, COXFA4L3, HLA-E, TBCC, EIF2AK2, KDM2A, MX1, DLST, YIPF1, XAF1, ISG15, RHBDD1, DPH3P1, DDX55, HLA-C,
RAB34, OAS3, CFLAR, PTP4A1, ZNF419, BRAP, LSM12, ZFP36, SPDEF, PPP1R10, HLA-H, TRIM14, H2AC20, CFB, DPH3, RABGEF1, IRF7, PSAT1, S100P, SDE2, C1orf116, IFITM1, MR1, VNN1, ACOT1,
NPLOC4, MASTL, DAB2IP, OSMR, HLA-B, HLA-F, GPRC5A, BCAP29, SLC15A4, CHTOP, RIPK1, PPP1R8, DAPP1, MED6, DYNLL2, PDE4D, OAS2, HDGF, QSOX1, TRIM41, GNL2, ADM, CCDC43, SAP30BP, NCOA7,
ATF5, IREB2, TMEM170A, TMEM128, TMEM41A, SNX9, IER2, MX2, PTP4A2, QRICH1, TOR1A, NUCLEOLIN, LOC729737, SLC28A3, ING1, OGFOD1, APOLD1, ECE1, CXCL16, HERC6, KCNK1, TENT5A, ZC3H12A, OASL, HLA-J,
SLC16A1, BTN3A1, AVEN, H2BC13, XPO1, IFI35, DDX60, ETV6, DDX20, PRKRIP1, FCHSD2, GTPBP2, PPP2R2A, DCUN1D5, SLC6A14, GRAMD1B, H1-0, BTN3A2, PLEK2, SLC6A6, TTC39B, PLAUR, UTP11, NIP7, CSTB,
SCO2, RAP2C, UTP3, SIPA1L1, DNMBP, FZD9, SERTAD3, SLFN5, SPRY2, PTPRH, IFI6, TNFRSF10B, STAT2, SERPINB8, ASB7, ELK4, CCDC88B, CDC42EP4, GTPBP1, HRH1, CASP5, ST8SIA4, ADAM8, RREB1, PISD,
PFDN4, CEBPD, CEBPG, IFI44L, HCP5, CCDC59, CLCF1, STARD5, IFI30, SIRPA, PRPSAP1, ACE2, PHF20, LGALS9, OXSR1, C21orf91, VRK2, ATF7IP, CSAG2, ZNF222, DUSP5, PLIN4, MINDY2, CD55, HILPDA,
CEBPB, SOCS3, ZNF138, RAD54L2, LGALS9C, TMSB10, SCNM1, MRPS10, DDA1, SESN2, PIP4K2C, SLC52A3, QTRT2, NCK1, AARS2, PLA2G4C, NABP1, TNFAIP2, MORC3, TRIP6, H2BC9, EMC7, CCDC142, H3C3, CHST4,
N4BP1, HLA-A, TATDN2, SYNPO2, RNF216, IL18BP, INTS7, ZNF25, SLC15A3, TNFRSF6B, TPD52L2, SERPINB1, IRAK4, AHCYL2, LYG1, SHISA5, YRDC, GTF2E1, TJP1, CORO2A, AGRN, H3C13, ATP1B1, MANF, CLIC4,
PARP9, PTN, STAT1, HDX, DEFB4A, CASC3, C3orf52, ZNF480, PDZK1IP1, MRPL35, AMOTL2, ST7-AS1, BAZ1A, H2AC21, MAPK1IP1L, PGLYRP4, MDK, CCL20, HES1, FUCA2, H2BC26, HPS5, MAP2K1, CBFB, DYRK1A,
PABIR1, NXT2, RRP1B, SP1, B4GALT3, CDKN2AIP, CXorf38, GALNT5, MID2, TNFRSF10A, C1orf54, TAP2, LPAR1, PSMD11, LSM6, HSPB9, TXNDC11, DUOX2, COA6, RNF126, MRM3, ADAM17, CSTF1, FUT3, RAB43,
ACSL3, TMEM92, PTPN2, ISG20, PSTPIP2, LY6E, IRF6, CLN3, APOL6, SOD2, FIP1L1, LRP10, RAI1, PRR12, SOCS2, DUSP8, ZNF550, TIMM22, INO80, SPTLC1, ARL5B, PSMA6, IRF9, ANGPTL4, ZCCHC2

Decreased expression (300):
VTI1B, ARL3, GDI2, MCRIP1, ARGLU1, MAEA, SMARCE1, ITGAE, SLC49A4, KIAA0232, TMEM14A, APMAP, RPLP1, CPPED1, STN1, MPC1, CNOT10, TSPAN6, DHRS11, MEX3B, DANCR, SRP14, YWHAQ, VCL, ARL6IP1,
CYB5A, SRP9, CMTM6, CD59, RNF130, PPP1R2, MCCC1, TRIM2, ARIH1, LOC641746, USP48, EBNA1BP2, MIMS2, UBL3, IVNS1ABP, CNTN1, TMEM9, RPS4Y2, GNG12, RPS20, CYP2U1, ALDH6A1, TMEM14B, PDCD2, ECT2L,
ITGB3BP, NIPSNAP2, LEPROT, NT5DC1, GNPAT, PDE11A, CAT, TCFL5, COL18A1, PRPS1L1, TBC1D14, TNRC6B, COPS3, TMEM230, TM9SF2, STRAP, GPR107, PMM1, NEDD4L, CCNB1, CCNH, MGST3, SNRNP25, SLC41A3, TMA7,
TTC21B, IGBP1, ALOX15, SRSF6, DAD1, ITGB1BP1, WDSUB1, ALDH9A1, RETREG2, TPT1, NDUFAF8, AMZ2, PPIG, STXBP4, MLH1, SUMF1, GDAP1, NDUFS5, GPR137B, NFIX, EIF3A, TBL1XR1, BPHL, CDK5RAP2, CCNI,
STARD3NL, RPS27A, POLE4, LARP6, TRMT10A, ATP6V1D, ARMC10, ABI2, SLC35E2A, POLR3H, TMEM183A, FAM120B, CMTM4, ZMPSTE24, RPL17, LMAN2L, BMERB1, RPL9, DMD, TRIM62, DRC11, SKA3, COMMD6, SERTAD4-AS1, ELMOD2,
C2orf76, ST13, GTF2A2, SH3BP4, VIM, CUTA, ENAH, EEF1A1, AAMDC, YBX1, EIF1, ETF1, ZNF12, CYP20A1, VAT1, CSDE1, DCTN2, POMT1, RBM4B, SGO1, ZNF271P, NPEPPS, APIP, LOC100505938, TMT1A,
TMEM218, NDUFA8, ERP27, NCOA3, GATD1, COMMD8, NOL7, MIEN1, PCYT1A, TMEM86A, MAPK1, KHDRBS1, WDR1, TWF1, GCSH, RPL23AP82, ZNF233, RPL26, CACHD1, HACL1, PDK2, GABARAP, PRDX4, RASA4, COX6C,
PYCR2, SRI, SVOPL, PSIP1, TBC1D16, RPS4Y1, BBS10, INPP5K, CCT2, C1orf53, COX11, RAB3B, RBM45, TUBGCP2, COPS9, FBXO33, SNX7, MORF4L2, DLEU1, RBP1, TBCB, ATP2C1, MAPKAP1, PAFAH1B2, SACS,
PAPSS1, DNAAF9, UBE2A, TBC1D8, PABPC1, MMS19, LOC100130691, KRABD3, FAM149B1, SCRN1, MTPN, PIK3R3, PRKACB, TRIQK, DNAJC10, TMEM106C, STRBP, PARVA, USP9X, RPS25, LOC730183, GCLM, TCTA, XRCC5, AQR,
PMPCB, TRIP12, RADX, CLTC, CYFIP1, ACAD11, LOC389705, CCT3, HSPA8, BRD3, DUT, RRAGD, ARHGDIB, CCT5, SOBP, SLC39A6, TTPAL, SLC22A5, METTL26, EIF4EBP2, CYB5D2, CCDC6, ZDHHC6, SH3KBP1, RPL15,
SPHAR, METTL3, GABARAPL2, NAA35, COP1, GGNBP2, SETBP1, MBNL2, ATP6V0A1, CCDC91, ZNF664, HADHB, REXO2, PHYH, ACSF2, RPL11, LASP1, UBAC1, YPEL5, KDM4A, ZNF436-AS1, MXD4, PLCB4, MRTFB, ATP5PB,
H4C9, HTRA2, HNRNPK, POLG2, ATP6V0D1, MACROH2A1, KLHL24, PPP1CB, CCDC28A, OSGIN2, BLM, RPL38, CENPF, CCNB2, RNPC3, PAPOLA, RNF14, GALNT11, KRT4, CCT4, UBXN2B, FAM216A, MIR29B2CHG, CCNDBP1, ARHGAP5-AS1
